Set: GH1
Species: Homo sapiens
Database: Harmonizome dataset LINCS L1000 CMAP CRISPR Knockout Consensus Signatures
Description: growth hormone 1. The protein encoded by this gene is a member of the somatotropin/prolactin family of hormones which play an important role in growth control. The gene, along with four other related genes, is located at the growth hormone locus on chromosome 17 where they are interspersed in the same transcriptional orientation; an arrangement which is thought to have evolved by a series of gene duplications. The five genes share a remarkably high degree of sequence identity. Alternative splicing generates additional isoforms of each of the five growth hormones, leading to further diversity and potential for specialization. This particular family member is expressed in the pituitary but not in placental tissue as is the case for the other four genes in the growth hormone locus. Mutations in or deletions of the gene lead to growth hormone deficiency and short stature. [provided by RefSeq, Jul 2008] (NCBI Entrez Gene Database, 2688)
Link: https://ncbi.nlm.nih.gov/gene/2688
Set type: gene perturbation
Association: gene-gene associations by differential expression of gene A following perturbation of gene B
Measurement: gene expression by L1000 assay

Increased expression (250):
MGLL, ZNF589, TENT5A, SPRY1, BEX1, IRS2, HSPB8, RNASE1, EPB41L3, FRS2, SELENOP, SLC1A3, TUBB2B, AGR2, PDZD2, ATP1A2, IFI44L, TCTA, HOPX, TRIO, CHGB, CNTN1, BMP2, CPE, SPATS2L,
RHOBTB3, SPRY2, MEOX2, PEG10, SNAP25, DHDDS, ANOS1, VSIG4, LMO3, CADM1, GNAS, IGF2BP3, ID2, MXRA5, CD163, PRDX2, SPINK1, EGR2, ADGRL2, HPGD, ASS1, EMP1, ALOX5AP, LCP1, COLEC12,
PHACTR2, DYNLL1, PCSK1, DMD, PGBD5, LPCAT1, CCND2, NACC2, MFAP5, AHCYL2, ITGB2, COMT, DUSP4, CELF2, NKX2-1, ASCL1, STUB1, TCIM, MEN1, PAM, PGC, NR4A2, RET, SPINK2, GPC3,
SRSF1, RBPMS, ACTC1, AP1S2, TTN, PPL, SLC35G2, LPP, MMP2, ADAM10, MS4A4A, INSM1, PON3, PCNA, CES1, SCD5, AHCYL1, DENND2A, TNNC1, APOD, SOX11, ANKRD10, ARHGEF12, ADGRG2, TGFBR3,
PON2, MS4A6A, SYT17, PLTP, C1QA, ABCC3, RBM47, PEG3, SETBP1, RPS6KA3, CDO1, TAOK3, SLIT2, TSPAN13, FIS1, FZD5, PHLDA2, SPTBN1, GOLM1, PLA2G2A, NLGN4X, ACSL1, OAS1, DPP8, SNHG14,
SYBU, AGAP1, LMAN1, TMEM176B, GALNT12, MFAP4, CHRDL1, TPCN1, GDE1, STS, ASPH, ATP8A1, MELK, RTN2, PIEZO2, PXDN, SGCE, SAMD4A, BTBD3, CCDC86, KCNMB4, IRF8, RAB9A, ZMAT3, SLC39A6,
NNT, IER5, LAMA4, KPNB1, CSNK1A1, TBC1D16, SETD5, FXYD6, NOTCH2NLA, FCGBP, FBN2, PMM2, SFTPB, FAR2, NRCAM, TSPAN8, AMPH, EGR3, ABCA1, ACTG2, SFTPC, ACOT9, EDEM3, MID1, PTGIS,
AK1, KANK1, FEZ1, ADGRL3, KCND3, TSPO, TGM2, CALCA, CD164, HPGDS, GOLPH3, PRSS23, ITGA7, FILIP1L, DDX21, GAP43, LIMCH1, AHR, PTN, USP6NL, CTSE, TNC, NFATC3, NPTN, SDC3,
KCTD5, SPRED2, ARHGAP44, HSD17B2, CHRNA1, EGFL6, SATB2, GPC4, ACKR3, ALDH3A2, SLCO2B1, PBX3, PDGFD, SCARB2, DCLK1, RHBDF1, CD14, SASH1, CLIP3, TOB2, TRIM22, LAMA2, SFTPA2, PTPRN2, GAREM1,
ABCA8, STK39, PMP22, ITIH5, CITED1, RND3, RGS17, CNR1, IDH1, NAMPT, CAMK2G, NDRG4, ELOB, OAS3, CUX1, ATP2A2, WASL, FRY, SOX4, FCER2, C1QB, TRAF1, DNAJA3, MPZL2, NEAT1

Decreased expression (249):
CSTA, LTF, KRT14, STEAP1, KRT5, ALCAM, VCAM1, CHST15, IL7R, H2AC6, S100A8, EFHD1, KRT15, S100A7, HOXC6, CRISP3, TACSTD2, MMP7, EVI2A, MAL, SRGN, GBA3, BIRC3, AEBP1, SLC3A1,
FXYD2, KCNJ15, SERPINA1, DEFB1, RPA3, H1-2, PRAME, NNMT, SDC1, IKZF1, RGS4, VTCN1, PRKACB, S100P, AQP3, FAM171A1, BBOX1, MICB, ADD3, ACP5, ANPEP, MMP9, TKTL1, VNN1, SCUBE2,
TAPBP, MYBL1, GSTO1, SLPI, TENT5C, MGAM, NELL2, H2AZ2, KRT19, AMIGO2, OSBPL8, DCXR, CCDC85B, MAGEA3, NRGN, MMP11, OLFM4, LCN2, H2BC5, GREM1, ICAM2, CLCA2, UGT2B28, SCGB2A2, DDX10,
ACP3, POLB, SCN3A, LPAR6, ADIRF, PDZK1IP1, SERPINE2, SLC17A3, GSTM3, GUCY2C, LDLRAD4, SNHG32, ISG20, RGS10, CSGALNACT1, KLK6, COMP, KMO, ALDOB, COL11A1, HS2ST1, BUB3, BPHL, PLAAT4, MSMB,
CRIP1, INHBA, PBLD, PRSS21, KRT17, DAXX, MAT2B, ADM, FYB1, PITX3, H1-10, TBC1D15, NKX3-1, RASGRP1, INTS6, S100A2, G0S2, THBS2, LYZ, BIRC2, UTP14A, HMGA1, ABHD10, PSMB9, MFAP3L,
CYP1B1, PCLO, CCDC198, IARS2, UCHL3, CETN2, MICA, RPA2, PPBP, TBXA2R, COL10A1, ECI2, PRG2, KLF2, ALDH5A1, PENK, SORD, DIPK1A, THBD, LGALS2, MT1G, JCHAIN, SLC22A4, KYNU, ST6GALNAC2,
RAP1B, BANK1, COL6A2, CYP4A11, PLCL1, H2AC8, BGN, IL2RG, PRKCQ, IGFBP5, SUGCT, MZB1, NSL1, NTRK2, SSX2IP, LTB, MEF2C, FCHSD2, PSME1, EAPP, KLK10, TOMM34, TRIM29, SIRT5, ZNF395,
ITGAE, CEMIP, PI3, MT1X, HMGN4, RNF5, SLC39A4, MME, ALDH8A1, CLEC11A, C21orf91, JUP, CEP57, DERL2, SCGB1D2, NUSAP1, PIP, PDE2A, POU2AF1, DMTF1, SAT1, CXCL12, FRZB, SLC25A14, RCAN1,
NTS, DDIT3, TNFAIP3, HOXC10, NPAT, SLC12A1, CLGN, WBP1L, CD2, KRT23, TSNAX, BTG1, TRIM38, TMEM45A, LRRC15, IL15, PAPSS1, PCOLCE2, WASHC3, PPP2R3C, CUTA, PHTF2, UAP1, SLC38A2, COMMD3,
SLC5A6, HPF1, PCK1, LSM2, ACSM3, IL18RAP, SDF2L1, SLC6A8, RPP30, HSD17B8, AQP9, PHF11, MNAT1, PRIM1, PRKD1, CD3D, UBR7, SLC47A1, MCUR1, CCL5, CASP4, THAP12, ZFAND1, FGFR3
